# Epirubicin (hydrochloride)_HCT15

Organism: Homo sapiens
Source: Harmonizome dataset Tahoe Therapeutics Tahoe 100M Perturbation Atlas
Set type: drug perturbation
Association: gene-drug perturbation associations by differential expression of gene following drug perturbation
Measurement: gene expression by RNA-seq

Epirubicin (hydrochloride) perturbation in HCT15 cell line (Tahoe Therapeutics)

Increased expression (100):
GBE1 HSPA5 HSP90B1 GAPDH PRELID2 BNIP3L EEF1A1 EEF2 GOLGA4 RPS2 RAD51B GARS1 PLOD2 FTH1 TXNRD1 RPL4 FAM117B NUP58 RPS6 PCBP2 EIF4H EGLN1 TAF15 KIAA1217 HELZ
YEATS2 RNMT EIF1 PNISR DIAPH3 OGA SMG1 NPM1 PRKRIP1 SFXN1 DDIT4 PTPRJ HIVEP2 PIK3C2A SEC24D TNKS RUNX1 ZFAND3 BTAF1 HSPA8 KTN1 ACBD3 RSRC2 MIMS1 PDIA4
AVL9 BHLHE40 MTHFD2 HERC3 USP37 KDM6A SUCO RIOK3 SETD5 FHIP1A PGAM4 RBM39 ATAD2 TPR HSP90AB1 COG5 POM121C YWHAG ANKZF1 NBAS INSIG2 RNF24 MAP2K1 CCNG2 NAMPT
RARS1 TLN1 ZNF654 PER1 MYO1B LNPK COG6 ATXN2L PLEKHA2 ZNF292 PRP4K BRD4 GOLGA2 PFKFB3 MED15 DYNC1H1 CEP57 BAZ2A ERRFI1 MATR3 TPM3 SRP54 SRRM1 PAPOLA HNRNPA1

Decreased expression (100):
FAT1, PTMA, TMSB10, HSP90AA1, TPT1, AHNAK, EGR1, EZR, NDRG1, TPM4, MT2A, RAB7A, ACTG1, KRT18, MCL1, NFAT5, PATJ, RPL35A, SERINC5, PHLDA1, HNRNPA2B1, VCL, ARF4, EPCAM, FAF1,
ACTN4, S100A10, ARIH1, JUN, SPIDR, KRT19, POTEF, HMGA1, TENM3, FOS, MKI67, SERPINB1, UBE2E2, CCND1, PKM, RPS24, SPDYA, DCBLD2, KLF6, ASPM, S100A6, HMGA2, RPL34, RPS8, RPS13,
DIAPH2, ITPKC, CD55, LOC102724023, RPLP1, MAGI3, ARHGAP5, NUCKS1, CD2AP, RPLP0, ARHGAP32, BPTF, HNRNPU, PMEPA1, CBX3, SLC38A2, SBF2, MYO1E, S100A9, SLC38A1, MED13, EIF5B, FRMD5, ZFHX3, ROCK2,
FBXL2, KRT8, PFN1, HNRNPD, SLC12A2, HMGB1, MYL12B, ENO1, RPS6KA5, TSC22D1, RHOA, RPL31, IFITM3, MSI2, PRAG1, PDLIM5, CENPF, WWC1, ITGA2, CDKAL1, RPS25, GPHN, ITPRID2, ATP1B3, HNRNPH1
